Organism: Homo sapiens
Source: Harmonizome dataset Tahoe Therapeutics Tahoe 100M Perturbation Atlas
Set type: drug perturbation
Association: gene-drug perturbation associations by differential expression of gene following drug perturbation
Measurement: gene expression by RNA-seq

Increased expression (100):
- AREG (amphiregulin)
- HSP90AB1 (heat shock protein 90 alpha family class B member 1)
- VIM (vimentin)
- NPM1 (nucleophosmin 1)
- ITGB1 (integrin subunit beta 1)
- PCBP2 (poly(rC) binding protein 2)
- EGLN1 (egl-9 family hypoxia inducible factor 1)
- ERRFI1 (ERBB receptor feedback inhibitor 1)
- KDM3A (lysine demethylase 3A)
- TXNRD1 (thioredoxin reductase 1)
- EEF2 (eukaryotic translation elongation factor 2)
- PABPC1 (poly(A) binding protein cytoplasmic 1)
- HNRNPA1 (heterogeneous nuclear ribonucleoprotein A1)
- XPO1 (exportin 1)
- NEK7 (NIMA related kinase 7)
- BIRC6 (baculoviral IAP repeat containing 6)
- MGAT4C (MGAT4 family member C)
- CHD1 (chromodomain helicase DNA binding protein 1)
- HNRNPU (heterogeneous nuclear ribonucleoprotein U)
- SLC2A3 (solute carrier family 2 member 3)
- NDUFV2 (NADH:ubiquinone oxidoreductase core subunit V2)
- ATP11A (ATPase phospholipid transporting 11A)
- WDR43 (WD repeat domain 43)
- BIRC3 (baculoviral IAP repeat containing 3)
- PDK4 (pyruvate dehydrogenase kinase 4)
- HNRNPA2B1 (heterogeneous nuclear ribonucleoprotein A2/B1)
- FXR1 (FMR1 autosomal homolog 1)
- RPL7 (ribosomal protein L7)
- YBX1 (Y-box binding protein 1)
- MED13L (mediator complex subunit 13L)
- IPO7 (importin 7)
- KIF5B (kinesin family member 5B)
- USP34 (ubiquitin specific peptidase 34)
- EEF1A1 (eukaryotic translation elongation factor 1 alpha 1)
- ZNF292 (zinc finger protein 292)
- CCNL1 (cyclin L1)
- OGA (O-GlcNAcase)
- STARD4 (StAR related lipid transfer domain containing 4)
- MATR3 (matrin 3)
- PHLDA1 (pleckstrin homology like domain family A member 1)
- PPP2R2A (protein phosphatase 2 regulatory subunit Balpha)
- HSPD1 (heat shock protein family D (Hsp60) member 1)
- PUM2 (pumilio RNA binding family member 2)
- EEF1G (eukaryotic translation elongation factor 1 gamma)
- CLTC (clathrin heavy chain)
- POLR2A (RNA polymerase II subunit A)
- THOC1 (THO complex subunit 1)
- RBM39 (RNA binding motif protein 39)
- AXIN2 (axin 2)
- DCBLD2 (discoidin, CUB and LCCL domain containing 2)
- CXADR (CXADR cell adhesion molecule)
- GASK1B (golgi associated kinase 1B)
- PDE4B (phosphodiesterase 4B)
- ETNK1 (ethanolamine kinase 1)
- RPL11 (ribosomal protein L11)
- SLC38A2 (solute carrier family 38 member 2)
- EPHA6 (EPH receptor A6)
- ADAM17 (ADAM metallopeptidase domain 17)
- ATP5F1B (ATP synthase F1 subunit beta)
- PREPL (prolyl endopeptidase like)
- SPAG9 (sperm associated antigen 9)
- ANXA1 (annexin A1)
- TNPO1 (transportin 1)
- NCKAP1 (NCK associated protein 1)
- DST (dystonin)
- CPOX (coproporphyrinogen oxidase)
- NCOR1 (nuclear receptor corepressor 1)
- TPM3 (tropomyosin 3)
- PSMD2 (proteasome 26S subunit ubiquitin receptor, non-ATPase 2)
- MARCHF6 (membrane associated ring-CH-type finger 6)
- KDM6A (lysine demethylase 6A)
- VMP1 (vacuole membrane protein 1)
- RPL19 (ribosomal protein L19)
- LMO7 (LIM domain 7)
- EIF4G2 (eukaryotic translation initiation factor 4 gamma 2)
- PPP6R3 (protein phosphatase 6 regulatory subunit 3)
- TMEM41B (transmembrane protein 41B)
- EIF1 (eukaryotic translation initiation factor 1)
- RB1CC1 (RB1 inducible coiled-coil 1)
- CRISPLD1 (cysteine rich secretory protein LCCL domain containing 1)
- RPS12 (ribosomal protein S12)
- RPL3 (ribosomal protein L3)
- PRRC2C (proline rich coiled-coil 2C)
- RACK1 (receptor for activated C kinase 1)
- IL6ST (interleukin 6 cytokine family signal transducer)
- MDM2 (MDM2 proto-oncogene)
- CRIM1 (cysteine rich transmembrane BMP regulator 1)
- NUP58 (nucleoporin 58)
- TBK1 (TANK binding kinase 1)
- PCNP (PEST proteolytic signal containing nuclear protein)
- OXR1 (oxidation resistance 1)
- ARL15 (ARF like GTPase 15)
- DYNC1H1 (dynein cytoplasmic 1 heavy chain 1)
- PTGES3 (prostaglandin E synthase 3)
- LDHA (lactate dehydrogenase A)
- SMG1 (SMG1 nonsense mediated mRNA decay associated PI3K related kinase)
- SREK1 (splicing regulatory glutamic acid and lysine rich protein 1)
- SPTBN1 (spectrin beta, non-erythrocytic 1)
- SYNCRIP (synaptotagmin binding cytoplasmic RNA interacting protein)
- NAMPT (nicotinamide phosphoribosyltransferase)

Decreased expression (100):
SEMA3A, NLGN1, HMGA2, SMURF2, EHBP1, PITPNC1, SCD, PCDH7, TMSB10, RASAL2, ACTG1, EIF4G3, ZNF804A, INTS6, RAB7A, RIMS2, NABP1, EGR1, DLC1, MSRB3, FTL, ERC1, SEMA3C, CUX1, NHSL1,
SYT1, MMP12, NAV3, NEBL, PRIM2, VTI1A, MARCHF4, CSMD3, HERC4, SRGAP1, ETV6, PCDH9, CANX, IFIH1, AHNAK, PHACTR4, JMJD1C, ROBO2, MKI67, DNAH14, PRH1, SETX, HSPB1, EXOC4, RSU1,
DENND5B, TBCA, UBE2E2, L3MBTL4, LOC102724023, CCSER1, LRRC23, PMEPA1, THSD4, LPP, TM4SF1, LRRTM4, ASXL1, PDGFC, IGF2BP3, GNB1, RABGAP1L, R3HDM2, KSR2, CCND1, FAM193A, AHRR, ITGBL1, CEP112, FAF1,
CAVIN1, ADIPOR2, BMPR1B, LIMS1, ZNF609, P4HB, KCNQ5, DOCK1, BPTF, CRK, AKAP12, ZMYM4, ATG7, PCF11, PBX3, PARD3B, TRAF3, MAP1B, BNC2, LRMDA, AK1, AP3B1, RPL31, BCHE, MAP4

Gene list: Rutin (trihydrate)_A-427
Rutin (trihydrate) perturbation in A-427 cell line (Tahoe Therapeutics)
